Organism: Homo sapiens
Source: Enrichr library LINCS L1000 Chem Pert
Set type: genes differentially expressed after treatment with a drug or compound
Resource: https://clue.io/

Up-regulated or higher (34):
AAK1, ABI2, ADCY1, APOE, ARIH2, BMP3, C14orf93, CACNG4, CACNG5, CCDC144A, CCL18, CD55, CST8, CYP39A1, CYP3A43, DCTN5, DNTTIP2, EDA, EIF4B, EPAS1, ESR1, FAM120A, GPR22, HEMK1, HUS1,
KDR, NRF1, PAK4, PKIG, PSMA7, STX1A, TAF4, TCF3, VPS26C

Down-regulated or lower (26):
KCNK7, EPOR, AKTIP, COPZ1, IDH2, BMP10, PAX8, DMWD, CLDN15, CORO1A, CD52, BCKDHB, APBA1, CYP51A1, CCDC30, ARIH1, ATXN10, CALY, SLC14A2, C1orf35, AOX1, IDH1, CTSE, HSPA13, MYO9B,
ABCE1

Gene list: CPC006 VCAP 6H-ikk-3 inhibitor ix-6.0
